GSE70499_4_v_2_bmal1_mouse
Mus musculus (genes given as human orthologs), Harmonizome dataset RummaGEO Gene Perturbation Signatures

wt strain/background c57bl/6 /variation sex female age weeks weight gram cage number liver sample collection time vs ko strain/background c57bl/6 /variation bmal1 sex male age weeks weight gram cage number liver sample collection time (RummaGEO, )

Study: GSE70499
Link: https://rummageo.com/term-search?q=GSE70499
Set type: gene perturbation
Association: gene-gene perturbation associations by differential expression of genes across RNA-seq samples from NCBI GEO
Measurement: gene expression by RNA-seq

Increased expression (214):
AKR1A1, SDR9C7, SRGAP3, NEBL, PITX3, NPAS2, ERBB4, WDR91, TMC5, RFXANK, SLC49A4, SPON2, SOX9, LMO2, LMO4, SMARCD1, FAABTP, C6, SRCIN1, CSPG5, LRTM1, CHRM3, CARMIL1, GFRA1, ATP8B4,
SLC11A2, OCIAD2, TPRN, SCAMP5, ZNF839, ARHGAP10, FAT1, PARVA, METTL26, SGPP1, SERPINA12, SCARA5, MGAT5, PPP1R9A, ASAP2, PNKD, ELFN1, SPATA24, DNHD1, SLC22A15, CCNI, ZNF622, FNDC10, NDRG1, EVA1C,
SRC, LIMCH1, NCKAP5, ABLIM3, FBXO44, GRK5, SLC34A2, CBLN3, HECTD2, E2F2, SCARB2, HEBP2, CCNF, MTNR1A, SLC44A3, CNP, ARSG, C5, PLS1, NEK2, CIB2, TECPR2, DCDC2, MICAL2, HR,
TAFA5, NPNT, PDSS2, ITIH3, COPS6, ATP4A, MIMS2, CDCP1, CELA1, C6orf118, THEM5, MEP1B, CLDN18, NT5M, TREH, FMN2, SELENOH, PYROXD2, RASSF3, CTCFL, NID2, MPO, CTPS1, TENM2, PHOSPHO1,
C12orf42, CNNM1, COX19, C2CD4D, NTRK2, DNAJA4, PPARD, MAD2L2, CORIN, SGSM2, SMPD2, SMAGP, NOL4L, SMO, PRSS50, COL5A3, KCTD15, GAS7, CAPN3, PSMA4, SGCZ, AHCYL2, COL4A2, F2R, NAT10,
ACOX2, GABRB3, CD81, GREB1, TRMT9B, LPL, SLC39A11, TMPRSS7, KIFC3, TMEM271, NPTX1, CYP21A2, CYP2U1, TCHH, B3GAT3, NALF2, SPRING1, GRIA3, RNF208, FRAT2, MOXD1, CDKN1A, ZNF618, CA5B, MAB21L3,
SLC15A5, PXMP4, TMEM218, CDX4, ADAM11, CTSF, ZBTB7C, CA14, TC2N, COMMD7, OLIG1, EPS8L2, MCM2, MBOAT1, RPA1, GRHPR, ELOVL3, BLCAP, FAM222A, GNA14, C12orf57, LOXL4, PROB1, COL4A5, PPIL6,
FUCA1, PPM1H, STX1B, CHRNB2, TOX2, TSPAN33, PROSER2, WDR72, ATP11A, MPPED2, FRAT1, RPL14, RNFT2, LDHA, DMAC1, SERPINA7, TUBA8, APEX2, RPS10, WIF1, SLC1A4, TMIE, TPST2, SH3PXD2B, SHFL,
TSPYL4, CDK6, HRK, ANO10, SLC38A1, RARRES1, CCN4, GRAMD1B, SOWAHB, H3C1, CYP8B1, CYP7B1, TINAG, JADE2

Decreased expression (295):
ABCC4 ABCC5 ABCD2 ABHD6 ABI3BP ACACB ACAP1 ACKR4 ACSS3 ACVR2B ADCY7 ADD3 ADGRE1 ADGRG2 ADGRG6 AGGF1 AK4 AKR1D1 AKT3 ALB ALPK1 ARAP2 ARHGAP4 ARHGAP6 ARHGEF16
ARHGEF39 AS3MT ATP8A1 BBS12 BHLHE41 BLNK BTK BTLA C13orf42 C19orf38 C1QA C1QB C1QC CACNA1F CALN1 CAPN10 CCDC9B CCND1 CCND2 CD207 CD48 CD52 CD53 CD5L CD86
CDH19 CDKL2 CFP CHMP4C CLEC4F CLEC7A CNTLN CORO1A COX7A1 CRHR2 CRYBG2 CSMD3 CSRP2 CTSC CTSS CTSW CXCL13 CXCL16 CXCL9 CXCR5 CXCR6 CYBA CYBB CYP17A1 CYP39A1
DCT DIO1 DISP2 DMRT2 DOCK10 DOCK11 EIF4E3 ELOVL6 EMP2 ENHO EPB41L2 EPSTI1 ESR1 FKBP5 FMN1 FMO1 FMO2 FMO4 FOLR2 FYB1 GAL3ST1 GATM GCSAM GIMAP4 GIMAP8
GLOD5 GMFG GNG11 GNG8 GNGT2 GOLM2 GPAT3 GPR34 GPRASP3 GPX7 GRID1 GRPEL2 GSG1L GSTT1 HCLS1 HDAC9 HLA-DQA1 HMGCR HOMER2 HPGD HSD11B1 HSPB1 HTRA4 HUNK HYCC1
IFI27L2 IGSF6 IL10RA IL10RB IL15 IL17RB IL2RB INSIG1 IRAG2 JAM3 KCNA2 KCNK10 KCNK3 KCTD12 KIAA0040 KIAA0319 KLF10 KLHL13 KLRK1 KYAT3 LACC1 LCP2 LDAF1 LEPR LGI4
LIPG LRRN1 LST1 LY75 LY86 LY9 LYSMD2 MAF MARCO ME1 ME2 MELK MFSD2A MGST3 MME MR1 MROH9 MTERF2 MYO9A NAP1L3 NCF1 NCF4 NCKAP1L NECTIN3 NLRC5
NMNAT2 NOCT NREP NRP2 NTRK1 P2RY12 P2RY13 P2RY4 PAK1 PBK PCLO PCOLCE2 PCP4L1 PDK1 PDZK1IP1 PGAP1 PILRA PLAAT3 PLAC8 PLAG1 PLCE1 PLPP5 PLXNC1 POU2AF2 POU4F1
PPL PRELID2 PRODH2 PROM1 PRXL2B PTGR1 PTPRC PTPRT RAB3IL1 RAD51B RALGPS2 RARB RASGRP1 RASGRP2 RASSF4 RCAN2 RDH12 RDH16 REEP5 RGS3 RGS7BP RIC3 RNF152 RPS13 RTN4
RUFY4 RUNDC3B SC5D SECISBP2L SEPTIN6 SERPINE2 SFRP5 SGK3 SH2D4A SLC10A2 SLC13A4 SLC16A11 SLC16A5 SLC16A7 SLC17A2 SLC1A5 SLC1A7 SLC25A27 SLC40A1 SMIM1 SMIM22 SMYD1 SOAT1 SP8 SPATA6L
SSPN ST3GAL5 ST3GAL6 ST6GALNAC4 STAMBPL1 STARD4 STEAP2 SULT1A1 SYNE4 TAFA2 TBC1D1 TENT5A THRSP THY1 TIAM2 TIFAB TIMP3 TIPE3 TLCD1 TLCD2 TLR1 TLR7 TMEM35A TMEM51 TMPRSS4
TMSB4X TNFRSF19 TNFSF10 TPM2 TRAF3IP3 TRPS1 TTC39A TUT4 TXNDC16 TYROBP UGCG UGT8 ULBP1 UNC13B UPP1 VPREB3 VSIG4 WFDC2 ZAP70 ZFP28
